Organism: Homo sapiens
Source: Harmonizome dataset Carcinogenome Chemical Perturbation Carcinogenicity Signatures
Set type: small molecule perturbation
Association: gene-small molecule perturbation associations by differential expression of gene following small molecule perturbation
Measurement: gene expression by L1000 assay

Increased expression (17):
- C2CD2 (C2 calcium dependent domain containing 2)
- BPHL (biphenyl hydrolase like)
- NOTCH1 (notch receptor 1)
- ABCC5 (ATP binding cassette subfamily C member 5)
- TGFBR2 (transforming growth factor beta receptor 2)
- NUDT9 (nudix hydrolase 9)
- PLSCR3 (phospholipid scramblase 3)
- EVL (Enah/Vasp-like)
- SRC (SRC proto-oncogene, non-receptor tyrosine kinase)
- PMM2 (phosphomannomutase 2)
- NVL (nuclear VCP like)
- CHEK2 (checkpoint kinase 2)
- APP (amyloid beta precursor protein)
- DIPK1A (divergent protein kinase domain 1A)
- STK10 (serine/threonine kinase 10)
- JADE2 (jade family PHD finger 2)
- CNPY3 (canopy FGF signaling regulator 3)

Decreased expression (14):
- MRPS2 (mitochondrial ribosomal protein S2)
- LDHD (lactate dehydrogenase D)
- NT5DC2 (5'-nucleotidase domain containing 2)
- CCNB2 (cyclin B2)
- GNAS (GNAS complex locus)
- PCNA (proliferating cell nuclear antigen)
- PKIG (cAMP-dependent protein kinase inhibitor gamma)
- NR2F6 (nuclear receptor subfamily 2 group F member 6)
- LSM5 (LSM5 homolog, U6 small nuclear RNA and mRNA degradation associated)
- RNF167 (ring finger protein 167)
- GDF15 (growth differentiation factor 15)
- CHEK1 (checkpoint kinase 1)
- PPP2R5E (protein phosphatase 2 regulatory subunit B'epsilon)
- TM9SF3 (transmembrane 9 superfamily member 3)

Gene list: CRCGN011_HEPG2_24H:M24
sodium (e)-2-[4-(dimethylamino)phenyl]diazenesulfonate 0.68 um perturbation at 24 h in HEPG2 (Carcinogenome)
